# Anticancer corresponding targets potential non, PMC5981615 (Table1)

Organism: Homo sapiens
Source: Enrichr library Table Mining of CRISPR Studies
Set type: hits from tables of published CRISPR screens

Genes (25):
CDK5, CSNK2A1, E2F1, PPARA, PTK2B, TNF, CSF1, PRKCZ, FGF2, WEE1, PTGS2, MAPK3, XIAP, NFKB1, TNFRSF1B, CDK1, LYN, PLK1, HDAC1, CDK2, CCL2, HGF, VEGFA, IL6, MMP9

Study: PMC5981615
